Organism: Homo sapiens
Source: Harmonizome dataset Tahoe Therapeutics Tahoe 100M Perturbation Atlas
Set type: drug perturbation
Association: gene-drug perturbation associations by differential expression of gene following drug perturbation
Measurement: gene expression by RNA-seq

Increased expression (100):
NDRG1 AKAP12 GBE1 MYH9 NAV2 POTEF INTS6 DTNA MSN PALM2AKAP2 PODXL VEGFA IGFBP3 RAI14 HIVEP2 GALNT18 UACA KTN1 EGFR LAMC1 PHACTR1 ZNF841 RPS2 TPM3 SAMD4A
ASPH SDK1 ITPR1 SPTBN1 PICALM PDLIM5 SLC2A3 SEPTIN9 ERRFI1 NCOR2 PLOD2 MCL1 VCL AFF3 KPNA4 TIMP2 ATXN1 TLN1 ACTG1 HUWE1 ZSWIM6 SET ITGB1 ENO2 JARID2
EIF4G1 ABCA1 PPFIBP1 BRD2 BNIP3 ETS1 FN1 PPARD ANKRD36 MICAL2 SLIT2 ADM SPOCK1 HIVEP1 ACTN1 FAM219A PRELID2 PPP1R18 GPATCH2L PPP1R15A FLNA LDHA CAST MYO10 CALD1
USP47 KDM4C CENPF MMP12 IPO9 FGFR1 NRIP1 DCBLD2 FNIP1 OPTN ZMIZ1 PFKFB3 ARHGAP21 KLF12 HSPA8 L1CAM DSPP UBA6 KLF7 WWTR1 AGAP1 PRKCE RUNX1 CABIN1 ARID1A

Decreased expression (100):
- HLA-B (major histocompatibility complex, class I, B)
- HSPA5 (heat shock protein family A (Hsp70) member 5)
- FTL (ferritin light chain)
- TXNRD1 (thioredoxin reductase 1)
- MT1X (metallothionein 1X)
- DEK (DEK proto-oncogene)
- GAPDH (glyceraldehyde-3-phosphate dehydrogenase)
- TMSB10 (thymosin beta 10)
- NAMPT (nicotinamide phosphoribosyltransferase)
- MARCKS (myristoylated alanine rich protein kinase C substrate)
- B2M (beta-2-microglobulin)
- EXT1 (exostosin glycosyltransferase 1)
- BASP1 (brain abundant membrane attached signal protein 1)
- PTMA (prothymosin alpha)
- HSP90B1 (heat shock protein 90 beta family member 1)
- FTH1 (ferritin heavy chain 1)
- SERPINE1 (serpin family E member 1)
- TUBB (tubulin beta class I)
- UGCG (UDP-glucose ceramide glucosyltransferase)
- AHNAK (AHNAK nucleoprotein)
- NALF1 (NALCN channel auxiliary factor 1)
- IFI6 (interferon alpha inducible protein 6)
- RPL35A (ribosomal protein L35a)
- CALR (calreticulin)
- DLG1 (discs large MAGUK scaffold protein 1)
- HLA-A (major histocompatibility complex, class I, A)
- SULF1 (sulfatase 1)
- ARFGEF2 (ARF guanine nucleotide exchange factor 2)
- STAU1 (staufen double-stranded RNA binding protein 1)
- B4GALT5 (beta-1,4-galactosyltransferase 5)
- TPT1 (tumor protein, translationally-controlled 1)
- TMSB4X (thymosin beta 4 X-linked)
- GNAS (GNAS complex locus)
- POSTN (periostin)
- PFN1 (profilin 1)
- RPLP2 (ribosomal protein lateral stalk subunit P2)
- MYL12B (myosin light chain 12B)
- PLCB4 (phospholipase C beta 4)
- PPME1 (protein phosphatase methylesterase 1)
- YWHAB (tyrosine 3-monooxygenase/tryptophan 5-monooxygenase activation protein beta)
- RPL35 (ribosomal protein L35)
- RPL23 (ribosomal protein L23)
- KRT7 (keratin 7)
- RAD21 (RAD21 cohesin complex component)
- HMGB1 (high mobility group box 1)
- ANKRD10 (ankyrin repeat domain 10)
- ARL6IP1 (ARL6 interacting reticulophagy regulator 1)
- ARF4 (ARF GTPase 4)
- EIF4A1 (eukaryotic translation initiation factor 4A1)
- HNRNPA2B1 (heterogeneous nuclear ribonucleoprotein A2/B1)
- IFITM3 (interferon induced transmembrane protein 3)
- SF3B2 (splicing factor 3b subunit 2)
- CTSD (cathepsin D)
- SLC12A8 (solute carrier family 12 member 8)
- HSPD1 (heat shock protein family D (Hsp60) member 1)
- RPL12 (ribosomal protein L12)
- PDIA3 (protein disulfide isomerase family A member 3)
- KRT8 (keratin 8)
- DPYD (dihydropyrimidine dehydrogenase)
- PABPC1 (poly(A) binding protein cytoplasmic 1)
- TPD52 (tumor protein D52)
- KRT18 (keratin 18)
- RPL19 (ribosomal protein L19)
- RPS6 (ribosomal protein S6)
- UFM1 (ubiquitin fold modifier 1)
- SEC61A1 (SEC61 translocon subunit alpha 1)
- ZFAND3 (zinc finger AN1-type containing 3)
- TGFB2 (transforming growth factor beta 2)
- CBX3 (chromobox 3)
- FOXP1 (forkhead box P1)
- ZNF292 (zinc finger protein 292)
- GLIS3 (GLIS family zinc finger 3)
- HLA-C (major histocompatibility complex, class I, C)
- TMEM178B (transmembrane protein 178B)
- NOP58 (NOP58 ribonucleoprotein)
- KPNB1 (karyopherin subunit beta 1)
- HSPH1 (heat shock protein family H (Hsp110) member 1)
- RPL8 (ribosomal protein L8)
- ABI3BP (ABI family member 3 binding protein)
- RPS19 (ribosomal protein S19)
- LIMA1 (LIM domain and actin binding 1)
- LY6E (lymphocyte antigen 6 family member E)
- S100A10 (S100 calcium binding protein A10)
- RLF (RLF zinc finger)
- CANX (calnexin)
- CCBE1 (collagen and calcium binding EGF domains 1)
- TPI1 (triosephosphate isomerase 1)
- S100A6 (S100 calcium binding protein A6)
- RPS21 (ribosomal protein S21)
- NUCKS1 (nuclear casein kinase and cyclin dependent kinase substrate 1)
- ATP5F1E (ATP synthase F1 subunit epsilon)
- LOC112694756 (uncharaterized LOC112694756)
- RPL32 (ribosomal protein L32)
- YWHAE (tyrosine 3-monooxygenase/tryptophan 5-monooxygenase activation protein epsilon)
- YWHAZ (tyrosine 3-monooxygenase/tryptophan 5-monooxygenase activation protein zeta)
- SCD (stearoyl-CoA desaturase)
- UGGT2 (UDP-glucose glycoprotein glucosyltransferase 2)
- VGLL3 (vestigial like family member 3)
- NIPBL (NIPBL cohesin loading factor)
- IER3 (immediate early response 3)

Gene list: L-Thyroxine (sodium salt pentahydrate)_J82
L-Thyroxine (sodium salt pentahydrate) perturbation in J82 cell line (Tahoe Therapeutics)
